Tacrolimus
Homo sapiens, Enrichr library LINCS L1000 Chem Pert Consensus Sigs

Set type: genes differentially expressed after treatment with a drug or compound
Resource: https://maayanlab.cloud/sigcom-lincs/#/Download

Up-regulated or higher (241):
ABHD4, ACTA2, ADAM12, ADGRG2, AGR2, ALDH1A3, ALDH3A1, ALOX5AP, AMACR, ANK2, AQP9, ARGLU1, ARHGEF2, ARPC3, ASNS, ASS1, ATP8A1, B4GALT4, BCAT1, BCHE, BEX1, BHLHE41, C1S, C3, CACYBP,
CALB1, CANX, CCDC92, CCL4, CCL5, CD52, CD58, CD69, CD99, CDC20, CDKN3, CEACAM1, CEACAM6, CEBPB, CEP57, CFB, CFI, CHAC1, CHMP4A, CLEC11A, COL1A2, COL6A2, COMP, CRABP2, CRIP1,
CSTA, CXCL12, CXCL6, CYB5A, CYP1B1, DACT1, DAD1, DCTN4, DDIT3, DDIT4, DPY19L4, DPYSL3, DTX4, EEF1AKMT3, EIF4EBP1, EML3, EXOC5, FADS1, FAIM2, FGF13, FKBP11, FMOD, FUT8, G0S2, GABPB1,
GABRP, GALNT10, GALNT12, GAS2, GATM, GFPT1, GOLGA8H, GOLT1B, GRB10, GZMH, HAPLN1, HAX1, HERPUD1, HMGCS1, HMOX1, HOPX, HSD11B1, HSPA13, HSPA5, HSPA6, HSPA8, ID3, IFI16, IFI27, IFNGR1,
IGFBP6, IL17RB, INHBE, INSIG1, ISL1, ISLR, ITGAE, ITGB1BP1, ITGB2, KBTBD11, KCTD12, KDELR3, KIF5C, KRT18, KRT7, LAMP5, LAT2, LCK, LGALS3, LOX, LPCAT1, MALL, MANF, ME2, MGP,
MLPH, MOCOS, MSMO1, MTHFD2, MTMR11, MUC16, MXRA7, NAP1L3, NBL1, NEFH, NKX3-1, NMI, NSG1, OLFML3, PARP2, PCK2, PCOLCE2, PCSK1, PCTP, PDE4DIP, PDGFD, PDIA3, PECR, PENK, PFKP,
PHGDH, PHLDA1, PIR, PITX1, PLA2G2A, PLAT, PLEKHA5, PLSCR3, PMP22, PNMA2, PODXL, PPP2R2B, PRDX4, PRR13, PSAT1, PSPH, PTGIS, PTPRN2, RARRES1, RBM34, RBP1, RCN1, REG3A, RET, RGL1,
RGS4, RPS4Y1, S100A10, S100A14, S100P, SCD, SCG2, SCG5, SEC24D, SELL, SERPINB1, SERPINB2, SERPINE2, SERPINH1, SFRP4, SHMT2, SLC2A3, SLC35B1, SLC35G2, SLC38A6, SLC4A4, SLC7A11, SLC7A5, SNAI2, SPOCK2,
SRGN, SRPX2, SST, STC2, STEAP1, STK10, STRA6, SV2C, SYNM, SYT11, TAC1, TAOK3, TARBP1, TARP, TCEAL2, TCN1, TFF3, TGFBI, TIMM9, TIMP4, TMED2, TMEM267, TMPRSS3, TNFAIP3, TNFAIP6,
TOX, TPBG, TRAF5, TRIB3, TSC22D1, TSC22D3, TSPAN8, TSPYL5, UPP1, VAT1, VEGFA, VLDLR, WT1, XBP1, XPO7, XPOT

Down-regulated or lower (243):
GPNMB, PCMTD2, POP7, PHACTR4, TP63, SELENOP, SHROOM2, GNAS, BRD4, ABCC5, STAP1, FGFR3, NADK, ARHGEF28, BUD23, EGR1, CELSR2, ZC3H12A, EPHA2, P3H2, SCUBE2, FGA, CUX1, EFNA1, FADS3,
GNL2, IMPA2, CYP26A1, MTCL1, BMP2, POLR2J2, IGF2BP3, SOWAHC, NOTCH1, SNAPC4, GULP1, DRAP1, ZYX, CRK, SLC6A8, SEMA6A, DUSP14, MRPS12, HK2, CASP10, TM7SF2, CDH13, TST, MEPCE, CADM1,
CDK11A, MAMLD1, NF2, CCND3, RAB11FIP1, CD4, PDP1, LAP3, GPC1, RPS6KA5, RRS1, MRPS2, HMG20B, BCL7B, ATP5F1D, PLEKHM1, TRIM28, COQ8A, NEDD9, ITGA6, SLC26A2, BLNK, BACH2, LYL1, ACTG2,
MYLK, ZNF331, CKB, CUL1, VAMP8, EIF3A, CD36, EXOSC4, ZNF394, ERBIN, COL4A5, CTSD, TKTL1, CDC34, ZNF91, AXL, FURIN, SGK1, CCDC47, MET, MAGEA6, DMD, NTS, CIAO3, KCNS3,
ECE1, IRS1, DLX2, ASGR2, FST, INSR, FGG, FOXO1, EXT1, F2RL1, MITF, PRAME, NLRP2, CEP68, CD2AP, PIDD1, TUFT1, NPIPB3, MAGEA12, MBOAT7, GAMT, ZEB1, PDGFC, SLC26A3, SWAP70,
TCF7L2, CAV2, F2R, ZNF721, PRDX2, AKAP1, GUSB, HAUS3, TESK1, RBBP8, SERTAD3, ERBB4, CITED2, PROCR, PELI1, FAM13A, BTBD3, ELOB, FLRT3, IGHMBP2, HNRNPL, MYBPC1, COL18A1, TNFSF10, JUNB,
NXN, VNN1, ADARB1, JUP, BRD2, UCP2, MT1G, YME1L1, CALML3, BCL11A, WEE1, PRKACA, ARHGAP29, SEMA3C, NAA15, ABCA1, RNF103, CLASRP, DUSP8, MRTFB, POR, HRAS, POLR2E, CLU, TSC22D2,
FUCA1, POLR2J, NSFL1C, RAD51C, SORBS3, POLR2I, AHCY, CPTP, SIRT1, CXADR, CCDC86, DCAF16, CPSF4, SDC4, MYOF, BSG, PPIF, USP47, EIF5A, CFAP298, IKZF1, MT1E, XRCC2, PPL, UTP3,
POLR2L, SIK1, SLCO4A1, MTCL2, BAG1, SSX1, ADRM1, LMO3, CD9, ATP7A, RTN2, COG7, IARS2, MAGEA3, EIF3I, FGD6, ANKRD28, KLF4, BICD2, GNB2, SMAD1, CHST2, PRG2, TMEM158, HERC5,
ZMYND8, CD55, BAD, TSPAN4, TOP1, ZNF160, MOSPD1, FSD1, PPP1R15A, KCNJ16, EHD2, MYH10, TRIM24, TBC1D9, CA2, EDN1, AREG, KLHL21
